# BRD-K79425933_-666_HT29_6.0_h_10.0_um

Organism: Homo sapiens
Source: Harmonizome dataset LINCS L1000 CMAP Signatures of Differentially Expressed Genes for Small Molecules
Set type: small molecule perturbation
Association: gene-small molecule associations by differential expression of gene following small molecule perturbation
Measurement: gene expression by L1000 assay

Increased expression (87):
- TJP1 (tight junction protein 1)
- CD24 (CD24 molecule)
- DUSP5 (dual specificity phosphatase 5)
- HBEGF (heparin binding EGF like growth factor)
- CRCT1 (cysteine rich C-terminal 1)
- TSC22D2 (TSC22 domain family member 2)
- PRSS23 (serine protease 23)
- MSMO1 (methylsterol monooxygenase 1)
- PPARD (peroxisome proliferator activated receptor delta)
- TIMP3 (TIMP metallopeptidase inhibitor 3)
- FGFBP1 (fibroblast growth factor binding protein 1)
- EMP1 (epithelial membrane protein 1)
- INHBB (inhibin subunit beta B)
- DUSP14 (dual specificity phosphatase 14)
- TUFT1 (tuftelin 1)
- DNAJB1 (DnaJ heat shock protein family (Hsp40) member B1)
- CDKN1A (cyclin dependent kinase inhibitor 1A)
- TNFRSF12A (TNF receptor superfamily member 12A)
- KRT6A (keratin 6A)
- PHLDA1 (pleckstrin homology like domain family A member 1)
- ILK (integrin linked kinase)
- MCL1 (MCL1 apoptosis regulator, BCL2 family member)
- CREM (cAMP responsive element modulator)
- LDLR (low density lipoprotein receptor)
- RHOB (ras homolog family member B)
- ACKR3 (atypical chemokine receptor 3)
- FHL2 (four and a half LIM domains 2)
- RHOD (ras homolog family member D)
- CXCL14 (C-X-C motif chemokine ligand 14)
- SMS (spermine synthase)
- AREG (amphiregulin)
- F2RL1 (F2R like trypsin receptor 1)
- PALLD (palladin, cytoskeletal associated protein)
- SPRR3 (small proline rich protein 3)
- KRT16 (keratin 16)
- CD9 (CD9 molecule)
- TPM1 (tropomyosin 1)
- ABAT (4-aminobutyrate aminotransferase)
- S100A2 (S100 calcium binding protein A2)
- SFN (stratifin)
- AHNAK2 (AHNAK nucleoprotein 2)
- F3 (coagulation factor III, tissue factor)
- RPS4Y1 (ribosomal protein S4 Y-linked 1)
- EPCAM (epithelial cell adhesion molecule)
- GPRC5A (G protein-coupled receptor class C group 5 member A)
- ETS2 (ETS proto-oncogene 2, transcription factor)
- MAFF (MAF bZIP transcription factor F)
- TACSTD2 (tumor associated calcium signal transducer 2)
- FOXO3 (forkhead box O3)
- ANXA3 (annexin A3)
- NETO2 (neuropilin and tolloid like 2)
- 1060P11.3
- CYP51A1 (cytochrome P450 family 51 subfamily A member 1)
- ZYX (zyxin)
- MIR22HG (MIR22 host gene)
- EPHA2 (EPH receptor A2)
- EZR (ezrin)
- IDI1 (isopentenyl-diphosphate delta isomerase 1)
- SPRR2B (small proline rich protein 2B)
- KLF6 (KLF transcription factor 6)
- SPRR1B (small proline rich protein 1B)
- CD58 (CD58 molecule)
- SPRR1A (small proline rich protein 1A)
- TRIO (trio Rho guanine nucleotide exchange factor)
- CAB39 (calcium binding protein 39)
- PSME4 (proteasome activator subunit 4)
- NPC1 (NPC intracellular cholesterol transporter 1)
- SAMD4A (sterile alpha motif domain containing 4A)
- JUND (JunD proto-oncogene, AP-1 transcription factor subunit)
- F2R (coagulation factor II thrombin receptor)
- SPTAN1 (spectrin alpha, non-erythrocytic 1)
- CRY1 (cryptochrome circadian regulator 1)
- TUBB2A (tubulin beta 2A class IIa)
- FOSL1 (FOS like 1, AP-1 transcription factor subunit)
- KRT5 (keratin 5)
- KRT6B (keratin 6B)
- DHCR7 (7-dehydrocholesterol reductase)
- FOSL2 (FOS like 2, AP-1 transcription factor subunit)
- AXL (AXL receptor tyrosine kinase)
- PTHLH (parathyroid hormone like hormone)
- PI3 (peptidase inhibitor 3)
- PDLIM5 (PDZ and LIM domain 5)
- HMGCS1 (3-hydroxy-3-methylglutaryl-CoA synthase 1)
- ACOT9 (acyl-CoA thioesterase 9)
- JUN (Jun proto-oncogene, AP-1 transcription factor subunit)
- IFI27 (interferon alpha inducible protein 27)
- PLAU (plasminogen activator, urokinase)

Decreased expression (33):
- TPBG (trophoblast glycoprotein)
- MYRF (myelin regulatory factor)
- LY6E (lymphocyte antigen 6 family member E)
- HOXD1 (homeobox D1)
- ALOX5 (arachidonate 5-lipoxygenase)
- ST18 (ST18 C2H2C-type zinc finger transcription factor)
- ITM2A (integral membrane protein 2A)
- BHLHE41 (basic helix-loop-helix family member e41)
- CHI3L1 (chitinase 3 like 1)
- WNT5A (Wnt family member 5A)
- SERPINA1 (serpin family A member 1)
- HOXA10 (homeobox A10)
- CA12 (carbonic anhydrase 12)
- AKR1C2 (aldo-keto reductase family 1 member C2)
- ENPP2 (ectonucleotide pyrophosphatase/phosphodiesterase 2)
- DPYD (dihydropyrimidine dehydrogenase)
- AKR1C3 (aldo-keto reductase family 1 member C3)
- JCHAIN (joining chain of multimeric IgA and IgM)
- AKR1C1 (aldo-keto reductase family 1 member C1)
- NQO1 (NAD(P)H quinone dehydrogenase 1)
- HBB (hemoglobin subunit beta)
- ARID5B (AT-rich interaction domain 5B)
- PTGS2 (prostaglandin-endoperoxide synthase 2)
- TRIB2 (tribbles pseudokinase 2)
- GSDMB (gasdermin B)
- HEY1 (hes related family bHLH transcription factor with YRPW motif 1)
- GATA2 (GATA binding protein 2)
- DLGAP5 (DLG associated protein 5)
- KIF20A (kinesin family member 20A)
- COL3A1 (collagen type III alpha 1 chain)
- PTGIS (prostaglandin I2 synthase)
- MDFIC (MyoD family inhibitor domain containing)
- TSPAN8 (tetraspanin 8)
